# L-Thyroxine (sodium salt pentahydrate)_AsPC-1

Organism: Homo sapiens
Source: Harmonizome dataset Tahoe Therapeutics Tahoe 100M Perturbation Atlas
Set type: drug perturbation
Association: gene-drug perturbation associations by differential expression of gene following drug perturbation
Measurement: gene expression by RNA-seq

L-Thyroxine (sodium salt pentahydrate) perturbation in AsPC-1 cell line (Tahoe Therapeutics)

Increased expression (100):
- AKAP12 (A-kinase anchoring protein 12)
- NDRG1 (N-myc downstream regulated 1)
- RPS2 (ribosomal protein S2)
- PSD3 (pleckstrin and Sec7 domain containing 3)
- HSPA8 (heat shock protein family A (Hsp70) member 8)
- ERRFI1 (ERBB receptor feedback inhibitor 1)
- SMAD3 (SMAD family member 3)
- EFNA5 (ephrin A5)
- SPTBN1 (spectrin beta, non-erythrocytic 1)
- FAM107B (family with sequence similarity 107 member B)
- ZEB1 (zinc finger E-box binding homeobox 1)
- ABTB2 (ankyrin repeat and BTB domain containing 2)
- OGA (O-GlcNAcase)
- MYH9 (myosin heavy chain 9)
- NPM1 (nucleophosmin 1)
- FNDC3B (fibronectin type III domain containing 3B)
- SEPTIN9 (septin 9)
- DSPP (dentin sialophosphoprotein)
- PLEC (plectin)
- HNRNPU (heterogeneous nuclear ribonucleoprotein U)
- EIF3A (eukaryotic translation initiation factor 3 subunit A)
- ASAP1 (ArfGAP with SH3 domain, ankyrin repeat and PH domain 1)
- ARHGAP5 (Rho GTPase activating protein 5)
- ITGA6 (integrin subunit alpha 6)
- HPCAL1 (hippocalcin like 1)
- HSP90B1 (heat shock protein 90 beta family member 1)
- ARHGAP29 (Rho GTPase activating protein 29)
- TBC1D8 (TBC1 domain family member 8)
- PPFIBP1 (PPFIB scaffold protein 1)
- ADAM17 (ADAM metallopeptidase domain 17)
- ATP13A3 (ATPase 13A3)
- UACA (uveal autoantigen with coiled-coil domains and ankyrin repeats)
- ARHGAP26 (Rho GTPase activating protein 26)
- TRIO (trio Rho guanine nucleotide exchange factor)
- GDA (guanine deaminase)
- SLC5A3 (solute carrier family 5 member 3)
- MT2A (metallothionein 2A)
- RUNX1 (RUNX family transcription factor 1)
- RICTOR (RPTOR independent companion of MTOR complex 2)
- CDCP1 (CUB domain containing protein 1)
- HIVEP2 (HIVEP zinc finger 2)
- HNRNPA2B1 (heterogeneous nuclear ribonucleoprotein A2/B1)
- ARRDC3 (arrestin domain containing 3)
- PRAG1 (PEAK1 related, kinase-activating pseudokinase 1)
- NCKAP1 (NCK associated protein 1)
- KMT2E (lysine methyltransferase 2E (inactive))
- NEK7 (NIMA related kinase 7)
- MED13L (mediator complex subunit 13L)
- ASPH (aspartate beta-hydroxylase)
- HSP90AB1 (heat shock protein 90 alpha family class B member 1)
- RSL1D1 (ribosomal L1 domain containing 1)
- ANO6 (anoctamin 6)
- CLIP2 (CAP-Gly domain containing linker protein 2)
- FAM13A (family with sequence similarity 13 member A)
- MATR3 (matrin 3)
- UBR5 (ubiquitin protein ligase E3 component n-recognin 5)
- RBM39 (RNA binding motif protein 39)
- OSBPL3 (oxysterol binding protein like 3)
- PPP2R2A (protein phosphatase 2 regulatory subunit Balpha)
- CUL3 (cullin 3)
- YWHAG (tyrosine 3-monooxygenase/tryptophan 5-monooxygenase activation protein gamma)
- TOP1 (DNA topoisomerase I)
- DSCAM (DS cell adhesion molecule)
- KTN1 (kinectin 1)
- MYOF (myoferlin)
- TPM3 (tropomyosin 3)
- KDM3A (lysine demethylase 3A)
- EEF1A1 (eukaryotic translation elongation factor 1 alpha 1)
- ABTB3 (ankyrin repeat and BTB domain containing 3)
- NAMPT (nicotinamide phosphoribosyltransferase)
- IPO7 (importin 7)
- RNF145 (ring finger protein 145)
- HNRNPH1 (heterogeneous nuclear ribonucleoprotein H1)
- KIF5B (kinesin family member 5B)
- CAB39 (calcium binding protein 39)
- BHLHE40 (basic helix-loop-helix family member e40)
- TAF1D (TATA-box binding protein associated factor, RNA polymerase I subunit D)
- PCSK5 (proprotein convertase subtilisin/kexin type 5)
- DSG2 (desmoglein 2)
- CTNNB1 (catenin beta 1)
- CHD1 (chromodomain helicase DNA binding protein 1)
- FMNL2 (formin like 2)
- NAP1L1 (nucleosome assembly protein 1 like 1)
- AGPAT4 (1-acylglycerol-3-phosphate O-acyltransferase 4)
- ELL2 (elongation factor for RNA polymerase II 2)
- SLTM (SAFB like transcription modulator)
- TMEM41B (transmembrane protein 41B)
- TMF1 (TATA element modulatory factor 1)
- AP3S1 (adaptor related protein complex 3 subunit sigma 1)
- RCOR1 (REST corepressor 1)
- PRPF40A (pre-mRNA processing factor 40A)
- IL1RAP (interleukin 1 receptor accessory protein)
- AFDN (afadin, adherens junction formation factor)
- HIBADH (3-hydroxyisobutyrate dehydrogenase)
- GRB10 (growth factor receptor bound protein 10)
- ZNF706 (zinc finger protein 706)
- CNBP (CCHC-type zinc finger nucleic acid binding protein)
- DCBLD2 (discoidin, CUB and LCCL domain containing 2)
- CLTC (clathrin heavy chain)
- MPRIP (myosin phosphatase Rho interacting protein)

Decreased expression (100):
DHRS9, SMURF1, F3, TMSB10, LAMB3, KLK10, ARPC1B, FTH1, RABGEF1, SACK1A, CD55, MUC17, TXNIP, LMO7, NPSR1, MXD1, ARPC1A, TXNRD1, SLC35F3, IGFBP3, HMGA1, TMBIM1, TPM4, VIM, SMC3,
EGR1, ITGA2, INPP4B, FUT8, PDXDC1, DIAPH2, UBE2H, HERC4, CEACAM6, VCAN, SKAP2, GPRC5A, LAMA4, CEACAM5, PERP, ARF4, SP100, TPT1, GREB1L, HDAC9, B2M, S100A11, ARPC2, TM4SF1, FTL,
EIF2AK2, RAB7A, RPL35A, AKAP13, PARD3, RASAL2, IFI6, GAPDH, BLZF1, FERMT1, DDX60L, LY6E, EGFR, LRRFIP1, GNAS, PDLIM5, DKK1, PRSS3, ITGB1, RABGAP1L, ZSWIM6, AK1, FLNB, ZMYND8, GULP1,
ACTN4, PARD6B, POTEF, DIAPH1, RIOK3, ATG16L1, UBE2R2, MIDN, RAPH1, ANXA2, INPP5D, PGK1, RALGPS2, DENND2C, CITED2, OAS1, XIAP, LAMC2, MAML2, NBEAL1, JUP, PDE4D, ZBTB20, TGFA, SPDYA
